# PKN2 knockdown 96h HCC515

Organism: Homo sapiens
Source: Enrichr library L1000 Kinase and GPCR Perturbations
Set type: genes differentially expressed after knockdown, knockout, mutation or overexpression of the named gene
Resource: https://clue.io/

Up-regulated or higher (300):
NDUFAF7, ADRA1A, BICD1, TUBGCP3, PTGER3, CCDC40, FXYD7, ZMYM6, SENP7, TBC1D30, CREBZF, SCYL3, AVL9, NCBP1, DNM1, EXOSC4, THRAP3, CYLC1, UCN, TADA3, RTF1, XYLB, RAP1GAP, CWF19L1, GART,
ERC2-IT1, BCL2L10, MYNN, DDX18, HERC4, HIPK3, ORC4, RIC8B, EEA1, WDHD1, PML, TFAP4, MYOD1, IQSEC3, CDK6, WDTC1, ADCY6, NRF1, ZNF480, CSRNP2, DPY19L1P1, MAP4K5, API5, RSF1, HOXD9,
RGR, PAFAH1B1, GSC2, H2AC16, ZBTB7C, ZBTB3, CYP7B1, BTRC, ZBTB33, IPO8, PDC, IKZF1, AP4E1, CD2BP2, NOS1, OPN1SW, BRWD1, PRKAR1B, CCDC82, CCDC28B, ROR2, ZNF639, PLEKHA4, SIK2, GAB1,
HSPA4, POU6F2, ZNF214, NUP42, GPR45, C2CD2, EWSR1, FRMPD1, IL37, KCNC2, RASA3, MYO15A, RANBP3, SLC2A11, CLUL1, ASIC2, TSC22D3, RAB7A, PDZD7, POLR1F, EIF4E2, OSGIN2, TOP3A, CDK8, TMEM70,
SLC39A9, LOC282997, CDKN2B, LY6G6E, SMARCD1, OR3A2, ASCL2, FGD1, DDX28, SPART, STK4, RPS14, RYK, PPFIA3, PGGT1B, FUT7, CRHR1, RBP3, BBC3, TRMT44, DEDD, ARL3, MMP16, LINC02249, DCAF17,
PRPF40A, TRPM3, ADRA1B, BLZF1, SSTR1, CYLD, FLAD1, H3-4, MAGEL2, FOXL1, LHB, KCNA10, SUPT7L, NOL10, SMO, RNF6, TANK, YES1, PEX1, B3GALT2, CSNK1G1, ADCYAP1R1, PATZ1, CFAP410, SPTLC2,
OTOR, TEX15, TOMM70, UBTF, GIGYF2, GPD2, PPP2R1A, ABCC9, PTMS, VPS41, ZNF221, DLX4, PBRM1, KPNA1, TESMIN, CCDC71, TONSL, GCKR, LGALS4, KCNA4, PTPN11, HS3ST1, ULK2, MMP11, ZMYM5,
ZBTB14, TSSK1B, IQCH, SETMAR, NEU2, GNRHR, PDE12, ZNF236, KRT84, GPR25, TNKS, KRT33A, SUPT20H, PCDHGA11, TRIM3, KRT36, SLC25A28, PRUNE1, CHD1L, PAK1, CDKL1, PRMT2, TPP1, ZFX, CHM,
CHRNA10, CLCN2, ARL2BP, ARMC9, DOC2A, GRM7, HESX1, H2BC15, TBC1D22B, LILRA1, LDAH, CADM4, SRCAP, SNX7, ARFIP1, MTNAP1, PSME3, FAM168A, CEP83, ANKRD6, PKP4, KLF17P1, CRYBA1, IGF2-AS, VAMP1,
LIMD1, SCRN3, ZNF140, AGPAT4, TRPC4, FBXL2, ST3GAL4, ZNF205-AS1, NAB1, FZD8, EXTL3, ACOX1, SEC61A2, TMLHE, MAX, ZFHX2, AMIGO2, DLG4, MAML3, AGR2, RAB33B, CHMP2B, SLC38A1, GEMIN8, SNHG20,
COL19A1, GJA9, ATF2, LRRC41, KIF2A, LRTM1, PAX8, EIF4EBP2, SMIM2, PLEKHH3, MYO5A, ORC1, FAM215A, PRDM8, FGF21, CDK13, CCNT2, RFXAP, GLI2, POU6F1, PPARD, ATXN2L, OPRL1, ACTR8, SSTR5,
KNOP1, PURG, PPP2R5A, CBLL1, KCNH1, SAFB, NOS3, SLC25A1, THTPA, KATNBL1, MAGEF1, TOP3B, TMEM43, PLCH1, UNC5B, RAB11FIP1, SYNGR3, XCR1, PPY2P, NFYB, SLC24A1, DUS4L, L3MBTL1, ADAM10, DDO

Down-regulated or lower (300):
ACRV1, ADAM20, ADAM30, ADAMTSL4, ADGRE1, ADM2, AGFG2, AGMAT, AHCYL1, ALG12, ALLC, ANKRD1, ANKRD26, ANXA2P1, ANXA2P3, AP1B1, AP5S1, ARG2, ARHGAP26, ASPM, ATAD3A, ATP4A, ATRN, AURKA, B3GALT5,
B4GALNT1, B4GALT7, BARX2, BCAN, BPY2, BTBD7, BTG4, BTN1A1, BUB1, C11orf68, C1orf50, C6orf15, CAPN10, CAPN11, CASP3, CCDC30, CCDC57, CCHCR1, CCT5, CD68, CDC20, CDCA8, CDK11A, CDKN2D, CEP55,
CHAC1, CHRND, CISD1, CMKLR1, CMKLR2, CNDP2, CNOT9, CNTNAP3B, COLGALT1, CPED1, CRYBB2P1, CSF2, CTNNA3, CUL9, CXXC1, DBT, DCHS2, DDIT4, DDR1-DT, DDX41, DEFB126, DGKD, DIP2A, DIPK1A, DLGAP1,
DLGAP5, DNAH2, DNASE1L2, DNM2, DPP3, DPYSL4, ECE1, EEF1G, EGFR, ELOB, ERCC2, ERICH1, ESPN, ESRRB, ESS2, EXOC3, EXOG, EYA4, FAABTP, FAM184A, FLJ11292, FOXM1, FOXN1, FOXP3, FRS3,
FUT3, FUT6, G3BP1, GABRB1, GABRG3, GDF15, GFER, GFRA2, GFRA3, GIP, GJB3, GMEB1, GPATCH4, GPATCH8, GPR35, GPR4, GPR75, GRIN2B, GRM4, GSDMB, GSK3B, GTSE1, GUCY2D, HABP4, HCRT,
HEMK1, HLA-DOA, HRC, HS3ST3B1, HSD3B1, HSPA1L, IFNA6, IFT122, IL17A, IL21, INTS11, ITCH, KCND1, KCNK13, KIAA0408, KLF1, KMT2A, KSR1, KYAT1, LAMTOR2, LARP7, LENEP, LFNG, LHCGR, LIME1,
LINC00474, LINC01558, LMF2, LOC100130331, LOC100507164, LOC155060, LOC257152, LOC647070, LTK, MAPK4, MAPK8, MC1R, MC5R, MCPH1, MEFV, MKI67, MRPL20, MUC5AC, NAA80, NBR2, NCAPG, NCKIPSD, NCLN, NOCT, NOP14-AS1,
NOX3, NPHP4, NPPA, NPY2R, NSFL1C, OCLM, ODF1, OR1F2P, OR2W1, OR52A1, OR7C1, PAQR4, PARK7, PARP1, PAX4, PCBD1, PDE4D, PGF, PGK2, PGPEP1, PHAF1, PHF20L1, PHLDA3, PIP5K1B, PKN2,
PLOD3, POLQ, POLR3K, POU2F1, PPIL2, PRDM5, PRKAR2A, PRKG2, PRKN, PROC, PRPF38B, PTPRS, PTTG3P, RAB30, RAD54L, RBM4, RDH8, RECQL5, RFNG, RFPL2, RGS12, RGS9, RNPEPL1, RORB, RPL27,
RPL7A, RPLP0, RPN1, RPS12, RPS18, RPS24, RPS2P45, RPS4X, RPS6, RRBP1, RRH, RTEL1, SACK1E, SCAND2P, SCUBE3, SEMA4G, SFI1, SH2D3A, SHB, SHPK, SLC12A6, SLC5A4, SLC7A4, SLC7A9, SLC8B1,
SMAD9, SMC2, SMG7, SMOX, SMR3A, SPN, SPOUT1, SSX3, SSX7, SURF1, SYNJ2, SZT2, TAAR2, TCP11, TEX41, TGFB2, TIMM50, TK1, TMEM238L, TNFRSF9, TNK2, TPT1, TRAIP, TRAPPC9, TRIM33,
TRIM62, TRIP11, TRPC3, TSC2, TTF1, TTK, TUBG2, TUT4, TYK2, UCP3, USP20, UTP11, VEZT, VN1R1, WASHC5, WNT10B, WRAP73, XRCC6, ZAP70, ZIC4, ZNF280A, ZNF335, ZNF44, ZSWIM1, ZWINT
